Signature: GSK1210151A
Species: Homo sapiens
Database: PTMsigDB
Category: sites that change under a drug in P100 assays

Proteins with sites that go up (69):
- TPD52L2 (TPD52 like 2): S96 up
- PCM1 (pericentriolar material 1): S93 up
- KIF20A (kinesin family member 20A): S878 up
- ARHGEF17 (Rho guanine nucleotide exchange factor 17): S546 up
- TICRR (TOPBP1 interacting checkpoint and replication regulator): S1026 up
- TLE3 (TLE family member 3, transcriptional corepressor): S217 up
- AUTS2 (activator of transcription and developmental regulator AUTS2): S1233 up
- CDK2 (cyclin dependent kinase 2): Y15 up
- GLI2 (GLI family zinc finger 2): S970 up
- TIMELESS (timeless circadian regulator): S1087 up
- IWS1 (interacts with SUPT6H, CTD assembly factor 1): S720 up
- STK10 (serine/threonine kinase 10): T952 up
- CARHSP1 (calcium regulated heat stable protein 1): S30 up
- ZNHIT6 (zinc finger HIT-type containing 6): S25 up
- CDK1 (cyclin dependent kinase 1): Y15 up
- NCOA3 (nuclear receptor coactivator 3): S857 up
- A9Z1X7: S778 up
- RPS6 (ribosomal protein S6): S240 up
- NPM1 (nucleophosmin 1): T199 up
- PCYT1A (phosphate cytidylyltransferase 1A, choline): S329 up
- ZNF318 (zinc finger protein 318): S501 up
- ARID5B (AT-rich interaction domain 5B): S264 up
- PLEKHA5 (pleckstrin homology domain containing A5): S855 up
- GAPVD1 (GTPase activating protein and VPS9 domains 1): S466 up
- EPB41L5 (erythrocyte membrane protein band 4.1 like 5): S348 up
- FAM111A (FAM111 trypsin like peptidase A): S62 up
- SRRM1 (serine and arginine repetitive matrix 1): S874 up
- EPB41 (erythrocyte membrane protein band 4.1): S709 up
- POLA1 (DNA polymerase alpha 1, catalytic subunit): S186 up
- ZNF638 (zinc finger protein 638): S605 up
- FLNA (filamin A): S1084 up
- SLC9A1 (solute carrier family 9 member A1): S693 up
- ZCCHC24 (zinc finger CCHC-type containing 24): S65 up
- WIZ (WIZ zinc finger): S1017 up
- RAI14 (retinoic acid induced 14): T297 up
- POLDIP3 (DNA polymerase delta interacting protein 3): S127 up
- RBBP5 (RB binding protein 5, histone lysine methyltransferase complex subunit): S497 up
- H1-10 (H1.10 linker histone): S31 up
- IRF2BP2 (interferon regulatory factor 2 binding protein 2): S240 up
- AKAP13 (A-kinase anchoring protein 13): S1929 up
- PPP1CB (protein phosphatase 1 catalytic subunit beta): T316 up
- DPYSL2 (dihydropyrimidinase like 2): S522 up
- MAP4 (microtubule associated protein 4): S941 up
- CDK3 (cyclin dependent kinase 3): Y15 up
- ZNF609 (zinc finger protein 609): S1313 up
- RSL1D1 (ribosomal L1 domain containing 1): S361 up
- GTF2F1 (general transcription factor IIF subunit 1): T389 up
- LDB1 (LIM domain binding 1): S302 up
- BAG3 (BAG cochaperone 3): S173 up
- KLF2 (KLF transcription factor 2): S248 up; T244 up
- RBMX (RNA binding motif protein X-linked): S88 up
- TSSC4 (tumor suppressing subtransferable candidate 4): S93 up
- TP53BP1 (tumor protein p53 binding protein 1): T1672 up
- PAK4 (p21 (RAC1) activated kinase 4): S181 up
- TK1 (thymidine kinase 1): S13 up
- CACTIN (cactin, spliceosome C complex subunit): S73 up
- LIMA1 (LIM domain and actin binding 1): S374 up
- REEP4 (receptor accessory protein 4): S152 up
- RBM15B (RNA binding motif protein 15B): S562 up
- LMNB1 (lamin B1): S23 up; S391 up; S393 up
- CEP350 (centrosomal protein 350): S1648 up
- OSBPL3 (oxysterol binding protein like 3): S16 up
- PUM1 (pumilio RNA binding family member 1): S209 up
- SENP6 (SUMO specific peptidase 6): S221 up
- BCLAF1 (BCL2 associated transcription factor 1): S268 up
- WBP11 (WW domain binding protein 11): S237 up
- NOL7 (nucleolar protein 7): S133 up
- ASAP3 (ArfGAP with SH3 domain, ankyrin repeat and PH domain 3): S286 up
- EDC4 (enhancer of mRNA decapping 4): S729 up

Proteins with sites that go down (66):
- ULK1 (unc-51 like autophagy activating kinase 1): S556 down
- MVB12A (multivesicular body subunit 12A): S170 down
- CSPP1 (centrosome and spindle pole associated protein 1): S459 down
- NUP214 (nucleoporin 214): S974 down
- TNS3 (tensin 3): T632 down
- DAP (death associated protein): S91 down
- TCF20 (transcription factor 20): S1019 down
- EIF4ENIF1 (eukaryotic translation initiation factor 4E nuclear import factor 1): S670 down
- MPRIP (myosin phosphatase Rho interacting protein): T542 down
- API5 (apoptosis inhibitor 5): S464 down
- YRDC (yrdC N6-threonylcarbamoyltransferase domain containing): S60 down
- SEC61B (SEC61 translocon subunit beta): S17 down
- ABCC1 (ATP binding cassette subfamily C member 1 (ABCC1 blood group)): S930 down
- ZSWIM8 (zinc finger SWIM-type containing 8): S567 down
- SCFD1 (sec1 family domain containing 1): S303 down
- WASL (WASP like actin nucleation promoting factor): S430 down
- MKI67 (marker of proliferation Ki-67): S1937 down
- HSP90AB1 (heat shock protein 90 alpha family class B member 1): S255 down
- SH3RF3 (SH3 domain containing ring finger 3): S381 down
- RPS6KA6 (ribosomal protein S6 kinase A6): S232 down
- RANBP10 (RAN binding protein 10): S386 down
- PKP3 (plakophilin 3): S95 down
- LMNA (lamin A/C): S22 down
- MICAL3 (microtubule associated monooxygenase, calponin and LIM domain containing 3): S1649 down
- RSF1 (remodeling and spacing factor 1): S570 down
- CAP1 (cyclase associated actin cytoskeleton regulatory protein 1): S308 down; T307 down
- IRF2BPL (interferon regulatory factor 2 binding protein like): S659 down
- RABGAP1 (RAB GTPase activating protein 1): S42 down
- ARHGEF12 (Rho guanine nucleotide exchange factor 12): S41 down
- CFDP1 (chromatin remodeling protein CFDP1): S250 down
- RAPH1 (Ras association (RalGDS/AF-6) and pleckstrin homology domains 1): S845 down
- MISP (mitotic spindle positioning): S394 down
- ZC3H18 (zinc finger CCCH-type containing 18): S534 down
- FOSL2 (FOS like 2, AP-1 transcription factor subunit): S200 down
- UNC45A (unc-45 myosin chaperone A): T15 down
- DOCK7 (dedicator of cytokinesis 7): S929 down
- MATR3 (matrin 3): S188 down
- ERF (ETS2 repressor factor): T526 down
- HNRNPA3 (heterogeneous nuclear ribonucleoprotein A3): S14 down
- EDC3 (enhancer of mRNA decapping 3): S161 down
- PEAK1 (pseudopodium enriched atypical kinase 1): S281 down
- MAP7D1 (MAP7 domain containing 1): S460 down
- HUWE1 (HECT, UBA and WWE domain containing E3 ubiquitin protein ligase 1): S1084 down
- RPS6KA3 (ribosomal protein S6 kinase A3): S227 down
- PLEC (plectin): S1732 down
- SIN3A (SIN3 transcription regulator family member A): S860 down
- ENAH (ENAH actin regulator): S508 down
- TRIP12 (thyroid hormone receptor interactor 12): S312 down
- MARCKS (myristoylated alanine rich protein kinase C substrate): S170 down
- SHROOM2 (shroom family member 2): S974 down
- RFC1 (replication factor C subunit 1): T506 down
- IRF2BP1 (interferon regulatory factor 2 binding protein 1): T377 down
- CTNND1 (catenin delta 1): S320 down
- TMEM100 (transmembrane protein 100): S121 down
- PPP1R18 (protein phosphatase 1 regulatory subunit 18): S175 down
- CNOT12 (CCR4-NOT transcription complex subunit 12): S672 down
- DLG5 (discs large MAGUK scaffold protein 5): S1000 down
- HSF1 (heat shock transcription factor 1): S363 down
- CSNK2B (casein kinase 2 beta): S209 down
- MGMT (O-6-methylguanine-DNA methyltransferase): S201 down
- WDR47 (WD repeat domain 47): S312 down
- CCDC8 (coiled-coil domain containing 8 subunit of 3M complex): S142 down
- WDR43 (WD repeat domain 43): S77 down
- PXN (paxillin): S258 down
- DST (dystonin): S1382 down
- HNRNPA2B1 (heterogeneous nuclear ribonucleoprotein A2/B1): S201 down

Proteins with sites that go both ways (4):
- PHLDB1 (pleckstrin homology like domain family B member 1): S419 up; S443 down
- SRRM2 (serine/arginine repetitive matrix 2): S2449 down; S2702 up
- AHNAK (AHNAK nucleoprotein): S5731 down; S5830 down; T5824 up
- RGPD3 (RANBP2 like and GRIP domain containing 3): T1475 up; S797 down
